tuberculosis DOID-399 human GSE54992 sample 564
Homo sapiens, Enrichr library Disease Perturbations from GEO

Study: GSE54992
Set type: genes differentially expressed in disease samples or models against controls
Resource: http://www.ncbi.nlm.nih.gov/geo/

Up-regulated or higher (275):
HBA1, DIAPH2, SIGLEC1, FCGR3B, COL6A3, HBD, SLC39A11, IGHV4-31, DPYSL2, LOC731852, HPR, EPHX2, ALDH1A1, LOC101930071, CACNA2D3, ADA2, OR52K3P, TMEM170B, TMEM117, LY6E, HHAT, TMEM225B, CORO1B, LGALS3BP, UPK3A,
TST, ARRB1, MBD5, DENND1A, ADGRD1, NCR3, AK5, FGL2, DUSP23, GZMA, RRM2, RNASE2, NPY1R, BST2, ANXA6, NUDT16L2P, ITGB2-AS1, GPAT2, CYBRD1, LOC100508342, RTN1, FKBP9, LRRTM1, LOC100505956, LOC100129198,
SPINT1, FLJ30064, SAGE1, AGTRAP, CHEK2, TNFSF12-TNFSF13, HGF, CPPED1, OSBPL1A, LRRC4, LOC375196, MARCO, B3GAT1, ANKRD22, FOLR3, MMRN1, STRA13, ANO5, P2RY13, ZNF404, MIR646HG, C8orf82, HLA-DQB1, POLA1, LOC152274,
CEACAM8, TNNT1, PLOD1, ETV7, SERPING1, ASB13, FLJ41455, MPND, SPOCK1, AIF1, RHOBTB2, SCUBE1, GMDS, C1QC, SIGLEC16, SLC27A1, IMPA2, TBXAS1, IGLV6-57, GALK1, LINC00494, DOCK3, DKFZP434C153, RGS22, CES4A,
FBXL8, CCR10, MZB1, LOC100288092, EPB42, IGLV2-23, NFE2, RYR1, TTC16, HBB, SLC25A43, HBG2, COLQ, CLEC3B, SIRPB2, SLPI, LOC642426, BBS9, FCER2, S100A9, BST1, TMEM150B, CPED1, ACCS, G6PD,
CLEC4G, SLC6A12, CEACAM4, MEGF9, C5, REEP6, CEBPA, SLC9A9, BCKDHB, CD36, HAR1A, GAMT, PRSS23, LOC100510495, SPC25, GBP1P1, KDM1B, FCGR1CP, TNNI2, MNDA, NCF1C, PDILT, SLC4A1, ISL2, GPBAR1,
HP, TAFA1, MSRB1, ERI3, PLA2G15, LRRK2, CHRM3-AS2, PSME2, TBC1D5, PRRG4, NTNG2, SLC46A2, DEFA4, TCL1A, SCO2, RRAS, TNFSF13, SLC39A4, CPVL, ANXA4, HBQ1, LOC100128909, MTARC1, CAMKMT, OR2W3,
LINC00566, LOC101927359, CLEC12B, CORO2B, CD33, OLFM4, CYP4F3, CD300LF, RUMY4, TNFRSF17, PC, MS4A6A, FCRL1, SULT1B1, CALHM6, ZNF705G, AGBL2, FAR2, IFNA17, KLF8, NTHL1, ATG16L2, FCGR1BP, JAK2, IGHV2-70,
UBE2L6, CREB5, LTF, IFI27, DACT1, LOC100506974, LINC00487, C1QB, VSTM1, KCNQ1, WLS, CNTLN, GOLGA7B, CADM2-AS1, TKTL2, IGLV4-60, VSIR, LRMDA, APOBEC3A, WBP2NL, STK32B, LOC284837, CLEC12A, TFDP3, CD163,
TPPP3, PYGL, PLBD1, ASGR1, HBM, PRAM1, TNFSF10, AIFM3, CD1D, UTS2, LOC200772, SCGB3A2, FBXW8, MAS1, DEFA3, MEOX1, CYTL1, PLA2G1B, HLA-DRB3, NME8, PEMT, IL32, STEAP4, ROBO3, DLGAP5,
CD1C, ASRGL1, MAP2K6, IGFBP7, RNF128, JCHAIN, C11orf21, CLTCL1, SIGLEC7, NHS, TNFSF12, FAM225A, LOC286087, PAQR4, TMEM121B, HORMAD1, LAMP5, HK3, NCF1, KPTN, PYCARD, VAMP5, MICAL2, LGALS2, TBCK

Down-regulated or lower (325):
ABCA1, ABCB1, ABCB4, ABCG1, ABHD17C, ACKR3, ACOD1, ADAMDEC1, ADGRG3, AHRR, AKAP12, ALDH1A2, ANGPTL4, ANTXR2, AQP9, ARHGEF5, ASB2, ATP6V1C2, B3GALT2, BBS5, BCAR3, BCAT1, BEST4, BMP2, C10orf55,
C11orf96, C3AR1, C5orf34, C7orf57, CALCRL, CCDC89, CCDST, CCL2, CCL20, CCL22, CCL23, CCL24, CCL3, CCL4, CCL7, CCL8, CCR6, CCRL2, CD109, CD82, CES1P1, CFAP210, CFAP276, CHAC1, CLEC5A,
CNDP1, COL1A1, COXFA4L3, CREM, CRLF2, CSF3, CST6, CTH, CTSL, CTSLP8, CTTNBP2NL, CXCL1, CXCL16, CXCL2, CXCL3, CXCL5, CXCL8, CXCR3, CXCR6, CYB5D1, CYP1A1, CYP1B1, DAW1, DCSTAMP, DHRS3,
DHRS9, DNAH17, DNAJB5, DPYSL3, DSG2, DUSP10, DUSP16, DUSP4, EDNRB, EFCAB12, EFCAB3, EFHB, EFNB2, ELL2, ELOVL4, EPB41L3, EPHA4, EREG, F3, FAM177A1, FLNB, FLT1, FPR3, FRMD6, FRMD7,
GABARAPL1, GALR2, GEM, GFPT2, GJB2, GJB6, GPNMB, GPR132, GPR183, GPR84, GPRC5A, GSDME, GUCY2C, HAS1, HCAR3, HEY1, HEY2, HILPDA, HMCN1, HMGN2P46, HRH1, HSPA1A, HSPA1B, HSPA2, HTATSF1P2,
HTRA4, ID3, IER3, IGLON5, IL10, IL10RB-DT, IL19, IL1A, IL1B, IL1R1, IL1RN, IL36G, IL36R, IL3RA, IL6, INHBA, INSIG1, INSYN2A, IRAK2, ITGA5, ITGAV, ITGB8, JARID2-AS1, KCNJ2, KCTD16,
KCTD21, KIT, KLHL40, KMO, KYNU, LACC1, LAMB3, LGMN, LHFPL2, LINC00221, LINC00305, LINC00648, LINC00656, LINC01010, LINC01087, LMNA, LOC100130705, LOC100131170, LOC100132080, LOC100289045, LOC100506130, LOC100506563, LOC100507140, LOC100507248, LOC100509764,
LOC101927990, LOC101928597, LOC101928710, LOC101928988, LOC101929454, LOC152225, LOC285628, LOC644090, LOC653513, LOC731424, LPL, LRRC32, LY6K, LYPD3, LZTS3, MAFF, MAMLD1, MCF2L2, MET, MIR155HG, MIR181A2HG, MIR210HG, MMP10, MMP19, MMP7,
MMP9, MN1, MSC, MT1M, MYBPC2, MYO5C, N4BP3, NCR3LG1, NECTIN3, NEURL3, NFKB1, NIPAL4, NPTX2, NR4A3, NRIP3, NTN4, OLIG1, OLIG2, OLR1, OR2F1, OSM, P2RY6, PBX4, PDE2A, PDE4B,
PDE4DIP, PDZD9, PGAP1, PHLDA1, PKIB, PLA2G7, PLAU, PLPP3, PMEPA1, PMP22, PPARG, PPIF, PPP1R10, PRR5-ARHGAP8, PRSS35, PTGES, PTGS2, PTX3, RAB7B, RAI14, RAPH1, RGS1, RGS13, RGS16, RPS6KA2-AS1,
S100A2, S1PR1, SACK1G, SC5D, SCG5, SCHIP1, SDC2, SDS, SDSL, SEMA6B, SERPINB2, SERPIND1, SERPINE1, SGIP1, SGPP2, SH3RF3-AS1, SHOX2, SIAH3, SKIL, SLAMF9, SLC16A10, SLC41A2, SLC7A11, SLC7A5, SLCO4A1,
SMAD7, SNAI1, SNX9, SOD2, SPAG4, SPDYA, SPHK1, SPINK1, SPP1, STK38L, SYN1, TBC1D12, TENM2, TEX14, TFPI, TFPI2, THBS1, TIMP1, TMEM45B, TMEM52B, TNF, TNFAIP6, TNFRSF9, TNFSF14, TNFSF15,
TNIP3, TSLP, UPB1, VEGFA, VMO1, WDR87, WEE2-AS1, WHRN, WNT5A, WNT7A, YPEL4, ZBED2, ZBTB32, ZDBF2, ZDHHC11, ZHX2, ZMIZ1-AS1, ZNF132, ZNF165, ZNF257, ZNF28, ZNF322P1, ZNF331, ZNF691, ZSWIM3
